Organism: Homo sapiens
Source: Enrichr library LINCS L1000 Chem Pert
Set type: genes differentially expressed after treatment with a drug or compound
Resource: https://clue.io/

Up-regulated or higher (33):
IGFBP1, CYTL1, FOLR1, SRPX, CXCR4, COL2A1, TNFSF10, INSM1, ENPP1, KLF4, H1-2, MT1G, SYT1, CD24, ATF3, TNC, PEG10, MT1F, CTH, EPHA3, ADAMTS5, FGFR4, PMAIP1, DHRS2, ZFP36,
MT1H, NCAM1, ALB, MT1X, TFPI2, NMU, TGFBR2, FOSB

Down-regulated or lower (31):
CXCL10, GBP1, DNTT, CXCL9, TFPI, CXCL13, GZMK, ME1, BUB1B, MME, IGLJ3, SLC7A5, HOXA10, CCL2, SULF1, MXRA7, PRKCH, IFRD2, AZGP1, ARL4C, JMJD6, IGLV3-19, IGL, GZMA, CD99,
CD52, NIBAN1, HLA-DQA1, CCDC86, TNFAIP6, RGCC

Set: LJP005 HS578T 3H-NU-7441-10
